Set: CPC013 A375 6H-BRD-K80346834-10.0
Species: Homo sapiens
Database: Enrichr library LINCS L1000 Chem Pert
Set type: genes differentially expressed after treatment with a drug or compound
Resource: https://clue.io/

Up-regulated or higher (77):
- DTL (denticleless E3 ubiquitin protein ligase adapter)
- COL2A1 (collagen type II alpha 1 chain)
- DNAI2 (dynein axonemal intermediate chain 2)
- EDA (ectodysplasin A)
- NPTN (neuroplastin)
- EN1 (engrailed homeobox 1)
- CTF1 (cardiotrophin 1)
- HSP90B1 (heat shock protein 90 beta family member 1)
- FOXC2 (forkhead box C2)
- CHMP6 (charged multivesicular body protein 6)
- DYNC1LI1 (dynein cytoplasmic 1 light intermediate chain 1)
- KIF18B (kinesin family member 18B)
- TBC1D1 (TBC1 domain family member 1)
- BRD3OS (BRD3 opposite strand)
- PRCP (prolylcarboxypeptidase)
- JPT2 (Jupiter microtubule associated homolog 2)
- MYCBP2 (MYC binding protein 2)
- CEP104 (centrosomal protein 104)
- ZC3H7B (zinc finger CCCH-type containing 7B)
- ABCD3 (ATP binding cassette subfamily D member 3)
- C11orf71 (chromosome 11 open reading frame 71)
- RRAGA (Ras related GTP binding A)
- CACNG5 (calcium voltage-gated channel auxiliary subunit gamma 5)
- SMYD3 (SET and MYND domain containing 3)
- PTPRF (protein tyrosine phosphatase receptor type F)
- CLEC16A (C-type lectin domain containing 16A)
- UTP14A (UTP14A small subunit processome component)
- COPZ2 (coat protein complex I subunit zeta 2)
- NPHP4 (nephrocystin 4)
- SIRT3 (sirtuin 3)
- APOE (apolipoprotein E)
- DNAH6 (dynein axonemal heavy chain 6)
- HOMER2 (homer scaffold protein 2)
- ARID5B (AT-rich interaction domain 5B)
- CCDC59 (coiled-coil domain containing 59)
- TMEM97 (transmembrane protein 97)
- GRWD1 (glutamate rich WD repeat containing 1)
- ADAMTS7 (ADAM metallopeptidase with thrombospondin type 1 motif 7)
- PPCDC (phosphopantothenoylcysteine decarboxylase)
- HEMK1 (HemK methyltransferase 1, mitochondrial release factors N(5)-glutamine)
- DICER1 (dicer 1, ribonuclease III)
- HNF4G (hepatocyte nuclear factor 4 gamma)
- AURKA (aurora kinase A)
- DNAAF2 (dynein axonemal assembly factor 2)
- CTSE (cathepsin E)
- PLCB3 (phospholipase C beta 3)
- CCR9 (C-C motif chemokine receptor 9)
- AASS (aminoadipate-semialdehyde synthase)
- BSPRY (B-box and SPRY domain containing)
- ELF5 (E74 like ETS transcription factor 5)
- CCL25 (C-C motif chemokine ligand 25)
- GPR107 (G protein-coupled receptor 107)
- HLTF (helicase like transcription factor)
- ZNF586 (zinc finger protein 586)
- PTK2B (protein tyrosine kinase 2 beta)
- ARHGAP35 (Rho GTPase activating protein 35)
- RGS10 (regulator of G protein signaling 10)
- BCAR3 (BCAR3 adaptor protein, NSP family member)
- GPR22 (G protein-coupled receptor 22)
- ATP2B3 (ATPase plasma membrane Ca2+ transporting 3)
- IGHM (immunoglobulin heavy constant mu)
- POLD4 (DNA polymerase delta 4, accessory subunit)
- ARHGAP33 (Rho GTPase activating protein 33)
- CHD8 (chromodomain helicase DNA binding protein 8)
- CD44 (CD44 molecule (IN blood group))
- RAD50 (RAD50 double strand break repair protein)
- GTF2E2 (general transcription factor IIE subunit 2)
- ODR4 (odr-4 GPCR localization factor homolog)
- PTMA (prothymosin alpha)
- LAP3 (leucine aminopeptidase 3)
- NPTX1 (neuronal pentraxin 1)
- TAF1A (TATA-box binding protein associated factor, RNA polymerase I subunit A)
- AP2S1 (adaptor related protein complex 2 subunit sigma 1)
- PHGDH (phosphoglycerate dehydrogenase)
- ARL6IP1 (ARL6 interacting reticulophagy regulator 1)
- WASHC3 (WASH complex subunit 3)
- GLP2R (glucagon like peptide 2 receptor)

Down-regulated or lower (45):
- CPS1 (carbamoyl-phosphate synthase 1)
- GNG13 (G protein subunit gamma 13)
- CCDC33 (coiled-coil domain containing 33)
- AGPAT4 (1-acylglycerol-3-phosphate O-acyltransferase 4)
- APOOL (apolipoprotein O like)
- RAB27A (RAB27A, member RAS oncogene family)
- MAPKBP1 (mitogen-activated protein kinase binding protein 1)
- AP3D1 (adaptor related protein complex 3 subunit delta 1)
- ARHGAP25 (Rho GTPase activating protein 25)
- STAMBP (STAM binding protein)
- ATXN2L (ataxin 2 like)
- EID1 (EP300 interacting inhibitor of differentiation 1)
- POU3F2 (POU class 3 homeobox 2)
- CPT1A (carnitine palmitoyltransferase 1A)
- DYRK2 (dual specificity tyrosine phosphorylation regulated kinase 2)
- NALF2 (NALCN channel auxiliary factor 2)
- GPAA1 (glycosylphosphatidylinositol anchor attachment 1)
- ADCY9 (adenylate cyclase 9)
- ADRB3 (adrenoceptor beta 3)
- ADK (adenosine kinase)
- TAPBPL (TAP binding protein like)
- GLUL (glutamate-ammonia ligase)
- CCDC40 (coiled-coil domain 40 molecular ruler complex subunit)
- INF2 (inverted formin 2)
- CTTN (cortactin)
- LINC01565 (long independently transcribed non-coding RNA 1565)
- KRT31 (keratin 31)
- CYP2E1 (cytochrome P450 family 2 subfamily E member 1)
- NTRK2 (neurotrophic receptor tyrosine kinase 2)
- DYNLL1 (dynein light chain LC8-type 1)
- COCH (cochlin)
- GCAT (glycine C-acetyltransferase)
- BCR (BCR activator of RhoGEF and GTPase)
- BAHCC1 (BAH domain and coiled-coil containing 1)
- ACOX1 (acyl-CoA oxidase 1)
- CYP2A7 (cytochrome P450 family 2 subfamily A member 7)
- ATP6V1C1 (ATPase H+ transporting V1 subunit C1)
- CENPM (centromere protein M)
- ATXN10 (ataxin 10)
- DPT (dermatopontin)
- FGFR2 (fibroblast growth factor receptor 2)
- FANCI (FA complementation group I)
- ING1 (inhibitor of growth family member 1)
- DRAM1 (DNA damage regulated autophagy modulator 1)
- ZNF821 (zinc finger protein 821)
